Organism: Homo sapiens
Source: Harmonizome dataset LINCS L1000 CMAP CRISPR Knockout Consensus Signatures
Set type: gene perturbation
Association: gene-gene associations by differential expression of gene A following perturbation of gene B
Measurement: gene expression by L1000 assay

Increased expression (250):
KRT7, CD163, ACSL1, MMP7, HSPB8, HSPB1, PLAAT3, MGP, HSPA1A, DHRS2, KRT14, CCNA2, AMIGO2, APOD, CHRDL1, MMP2, FABP4, DKFZP586I1420, ITGA3, MET, SLC38A1, S100A11, LUM, F13A1, LSM5,
ARHGAP29, TNS3, TGM2, CADM1, TIMP1, SETBP1, UCP2, AIM2, MBOAT7, CD93, NNMT, MT1X, ASPN, BCHE, ADGRF5, NOTCH2NLA, CFD, SFTPB, BMP2, KRT18, GOLGA8A, GPR17, TBL1X, PPFIA1, THBS4,
NAV2, DDAH1, COL14A1, TGFBI, GNG11, RHOB, IL6, RGS5, TM9SF3, CYRIA, ADGRG2, RBM47, SLC19A2, IRAK1, ZHX2, LIMCH1, CCN2, NCOR2, HSPA6, GRB14, KLHL41, MSLN, TAGLN, RABEP2, DPY19L1,
AKAP8, SLTM, C1QB, NKG7, SMARCC2, ANKRD10, DEGS1, USP13, TRIO, STK10, IGF1, SLC24A3, DMTF1, SPARCL1, TACC2, RGS16, ZBTB20, PIK3C2B, CCN3, NFIB, CD14, CD70, SCGB2A2, ABHD3, TGOLN2,
GAB2, SKIC2, QKI, VAMP1, HYOU1, PLTP, FRY, SH3BGRL3, ABCA3, MED13, WASHC4, HECA, MSN, MARCO, IGF2BP3, ARID1A, PPARG, LRRFIP1, SFTPA2, NCAM1, HLA-DQA1, PLAAT1, TNNC2, RUFY2, GPRC5A,
AOC3, ANO1, TACSTD2, SUN1, PIP, LAMP1, CD44, LAMC2, BGN, PLA2G2A, PDIA4, PLXND1, GNE, STAB1, NOTCH2, ADIPOQ, GUSB, LIMS1, NPTX2, TNNC1, COL1A1, NMNAT2, POSTN, RBPJ, XIC,
SPOCK1, APMAP, DCLK1, FHL1, ADH1B, TMX4, STEAP3, PRRC2C, RBM26, CCL19, USP47, GOLGA8H, PLIN2, KIF5B, SLC39A6, ANGPTL4, TNNI2, C4BPA, BRD4, UBR4, SLC39A8, HGSNAT, PTPRE, CALCA, INPPL1,
SECISBP2L, ACTA1, YTHDF1, SLN, DDX3X, CHD4, GNAS, GPX3, RRBP1, ACKR1, CA3, VPS13C, NKX2-1, MFSD1, OSBPL10, SACS, APOLD1, EMP1, MAP3K7CL, PDE10A, SLIT2, GEM, TSPAN13, CD63, UPF3A,
TAX1BP1, DUSP6, VGF, PAX5, COL4A1, MBL2, MMP16, TLR4, CX3CR1, JAK1, SEC14L1, ACTC1, COL6A2, NOP2, SMC1A, TESC, CCL18, SYNM, MYH11, APLP2, JMJD1C, TGFA, DST, TRIB3, PLN,
CCL2, PIK3CD, MYOT, SLC22A1, ISLR, NELL2, TMEM243, BCL3, PDLIM5, WDR45, PKD1P1, TNFRSF10B, PPP4R1, CLDN5, SIX1, ARG2, FAM50A, ANKRD11, GAREM1, RFC5, TNS1, SFTPD, MLLT11, SLC29A1, ZNF532

Decreased expression (250):
S100A9, SSBP2, AK4, CA2, FGFR3, GJA1, FST, TIMM22, SLC4A4, MAP7, IFITM1, BAMBI, IGFBP2, GSTM3, AOC1, GAS1, IFIT1, LCN2, CHAC1, IDO1, ADD3, NTS, RGCC, CLC, ADM,
PI3, BEX3, PRKAR2B, BBOX1, IFI44L, SERPINE2, HSD11B2, S100A7, MMP12, SRC, S100A8, CD69, PCK1, ACE2, BPI, FABP5, ADO, FABP1, CTSG, RASGRP1, DAXX, LOX, HBD, IGLL1, SERPINI1,
MME, BEX4, OAT, CDCA4, VIL1, DLK1, B3GNT2, DPEP1, ADH5, MAB21L2, MRPS16, CALB1, MYB, MAL, CEACAM5, ARID4A, PLPBP, SNCA, CXCL10, EAF2, NPR3, TUBB2A, ANPEP, EIF1AY, STOM,
ESRP1, C1QBP, LPAR1, RSAD2, TFDP2, ASH2L, VSNL1, BCL11A, GATM, ATP10B, CEACAM6, SLC15A2, NREP, GRB7, PRG2, DEFB1, TFRC, RPS4Y1, CLCA4, ANGPT1, MEIS1, PIP5K1B, ISG15, AFP, GCH1,
ACOX2, LGALS13, CITED2, EPHX2, DEFA4, A1CF, CYBRD1, OXA1L, MMP10, CXCL11, S100A12, IFIT3, CD59, BTG1, NDUFB5, RPS5, NQO2, IFIT5, PSMD10, DNAJA3, IDH2, DDX60, SLC44A4, ALDOB, H1-10,
CLCA1, RCAN1, GYPC, COG7, RHCG, LTBP1, SELL, SERPINB2, IVNS1ABP, CRYL1, ACTA2, HERC6, DNAJB9, SERPINB4, CEACAM8, ELANE, ZNF395, TYRP1, ERAP2, FZD5, EYA2, KLK10, CEL, DCK, CEMIP,
AHCY, APOA1, RTP4, CHI3L1, DHRS9, CYB5A, CPVL, ITGAE, GPA33, CXCL3, PTGS2, PITX3, MEP1A, MMP9, TCEAL9, SERPINB9, LRRN3, CASP1, IFITM2, EREG, DDX11, BCL11B, SERPINB1, OLFM4, DCUN1D4,
CD52, GBP1, CLNS1A, ADH1C, SKIC8, PTPN7, HMGCR, KLK11, PLAT, SERPINB3, TMPRSS4, SELENBP1, MYCN, GCA, MX1, PDCD10, DUSP2, HEPH, S100A14, IFITM3, WNT5A, SLC27A2, CXCL8, TCEAL1, GMDS,
TAL1, EMX2, CDC42, PLBD1, KLK8, RCN2, TCF21, SORT1, KLK7, GATC, NFE2, SKP1, CCKBR, IFI6, SORD, BTNL8, CREB3L1, QDPR, LAGE3, FXYD2, THBS1, CALML3, CD177, EHF, C1QTNF3,
IRF1, RAP1B, GPR37, F3, NUSAP1, PTGER4, H2AC25, HILPDA, COX5B, PPA1, KDM5D, SLC5A1, HBB, PIGR, IFI44, NAV3, MPO, CHN2, SET, DEFB4A, CEACAM1, ZG16, CXCL12, IMPA2, CDKN1B

Gene list: HIVEP1
human immunodeficiency virus type I enhancer binding protein 1. This gene encodes a transcription factor belonging to the ZAS family, members of which are large proteins that contain a ZAS domain - a modular protein structure consisting of a pair of C2H2 zinc fingers with an acidic-rich region and a serine/threonine-rich sequence. These proteins bind specifically to the DNA sequence motif, GGGACTTTCC, found in the enhancer elements of several viral promoters, including human immunodeficiency virus (HIV), and to related sequences found in the enhancer elements of a number of cellular promoters. This protein binds to this sequence motif, suggesting a role in the transcriptional regulation of both viral and cellular genes. [provided by RefSeq, Oct 2011] (NCBI Entrez Gene Database, 3096)
Link: https://ncbi.nlm.nih.gov/gene/3096
